Organism: Homo sapiens
Source: Enrichr library L1000 Kinase and GPCR Perturbations
Set type: genes differentially expressed after knockdown, knockout, mutation or overexpression of the named gene
Resource: https://clue.io/

Up-regulated or higher (300):
XCL1, NOVA2, FOXE3, KLF1, EDA, CRYBB2, GJA5, RNF19B, KIR2DL4, MORC1, SLC7A10, FRMD1, AGTR2, LRRN2, CCR3, NPAP1, FAM186A, RBMXL2, DNAH9, NME5, PPBPP2, HIGD1B, HCAR3, DNAJC17, HCN4,
IL25, ACADL, KIF3B, TAS2R8, CBX2, AVPR1A, FRYL, NEK11, ZBTB16, KIR3DS1, KCNJ16, COQ8B, ATP1B2, TBX21, CDADC1, KIR2DS5, GAS8-AS1, PPP1R3D, ALPK1, KIF25-AS1, OPRK1, KIR2DS2, CLDN17, POLI, HESX1,
ZBTB17, MYO1C, SGCD, H3C6, CATSPERG, MGC12488, H4C1, GSTT4, WRNIP1, MINDY2, RO60, NABP1, NDOR1, C19orf73, APBB3, FBXW4, HRH4, GALR3, SSPN, AR, UBA3, SLC2A4, TNNI3K, FZD8, BMP10,
ADAMTS6, DYRK2, ABL2, G6PC2, MAGEB3, PDE6B, HS6ST1, CABP2, GDF5, KMT2A, HNRNPM, NDUFS7, MBL1P, GATA4, OR2B6, GABRB2, SEC61B, FRMD4A, KRT37, DRD3, FMR1, EPCIP, TAS2R1, HR44, ZNF345,
AKAP13, HBP1, IFNB1, PAX3, LOXL3, NOCT, PTPRB, RSPH6A, ARMH3, CHRNA4, SLC48A1, TRBV10-2, OR1D2, OR12D3, ZIC3, SOX14, PDGFRB, CRISP2, TSBP1, MIER2, IL1A, ZC3H7B, PGR, MAGEL2, THRB,
ARSD, RPGRIP1, WARS1, WNT3, DCC, BMP8B, GNA15, PLSCR1, KIR2DS3, HTR4, OR10H2, PRDM11, PFKFB1, SMCP, NEIL1, MLN, DDO, EMSY, ACSBG2, DBP, KCNG2, HLX, GPR32, MPO, KHDC4,
NDUFB8, NEB, KIR3DL3, USP49, NCR2, TEX13A, ST7L, OR1E1, RAB4B, BPY2, OAS2, CRACDL, CDK18, ALX3, KISS1, ZNF484, ESRRB, SLC6A9, ADAM11, SLITRK2, HCG9, TREM1, KCND2, SERPINA7, GRID2,
PGK1, ITSN1, PPP2R3A, TMT1A, RPS6KA2, FAM234B, MSRA, LRP1B, ADAM3A, DNAAF1, FGFR1, CDH11, GK2, RBM38, CSF1, GRIK2, MC3R, MTRF1L, IL9R, CYLD, HDC, GRIN2B, NR1H3, SHANK1, CSRNP3,
CHRNG, LGALS13, VPS50, RASSF2, PDX1, LRP5, ADAMTS7, SIGLEC8, GCK, PROP1, CHAF1A, IVD, DNAH6, TTLL5, DUX4L8, RB1CC1, S1PR5, MYL4, PMCHL1, FAM215A, CEP295, USP29, PRRG3, IRF5, GHRHR,
USP53, DNAJB5, PACS2, TEP1, CYP2U1, SCN5A, GRIA4, CXCR1, ASXL1, TRAPPC6A, TTC22, ZFHX2, SCRN1, MTMR10, GATA2, SMR3A, MIR622, NDUFV2, PRKDC, MYO3A, CTRB2, ATPAF2, ADCYAP1, KIR3DL1, KIR2DS1,
KLHL1, TMEM143, PRKD1, SPAM1, GUCA2B, THPO, MAOB, CHAT, R3HCC1L, CEP192, KRT31, IRX5, HTN1, IFT22, EFHC2, IFNA14, DDR1-DT, CACNB4, ACTMAP, GRIP1, PNMT, SPART, LCOR, NCR1, ZSCAN32,
GNRH1, TUBB4A, CTAGE11P, ZBTB7A, CDHR5, LUZP4, FRS3, DSCR4, REEP5, EPB42, KIF26B, CADM3, HSD3B2, LRIT1, SPATA6L, LIPA, SLC4A4, OR10J1, KIR2DL1, CLSPN, EWSR1, RAB40A, GMEB1, MAB21L1, HNF4A

Down-regulated or lower (300):
GTPBP3, COX7C, VPS33B, COL7A1, DTYMK, CCDC57, EMC8, CHST8, S100A3, CD5L, PLEKHO2, MAPRE3, INPP5J, NALF1, TROAP, MNT, G6PD, NCAPH, DCTN5, RUNX2, EXOC1, ZMIZ2, CLCNKB, SHMT2, GDE1,
TPX2, CELSR3, SSTR5, PSPN, SH2B1, SLC49A3, AVL9, AKAP12, PCGF2, NDUFAF5, LINC02249, MFN2, M6PR, CYREN, SEC13, RPS8, PROSER1, GDF11, GP1BB, GTF3C2, DDX46, HJURP, PRSS8, ATP1A3, GMFB,
DOCK10, CCT4, RPS4X, RPL39, NOS1, MLX, AP1G2, WDR3, PIK3CB, HLA-DRB1, KATNB1, INPP5K, INPPL1, PPIH, DLG3, DPY19L1, MCM10, ACVR2A, STOML2, LLGL2, CRYGD, SV2B, NONO, TRAF3, RPS23,
CELF2, CREBL2, CMPK1, MSH6, CBR4, STUM, STK24, RNF126P1, TP53TG5, VPS37B, RPL30, PSMC6, NAPG, KIAA0586, EEF1A1, TIA1, COX4I1, CACNB2, GPATCH1, BORCS6, PUF60, SFMBT1, CCDC22, KAT6A, KYNU,
C11orf58, PRDM16, ASCC1, RPLP1, KCNAB2, RCE1, ATP6V0B, TPMT, VSIG10, TNFSF9, NEURL1, CDH22, NUBP2, POLR3F, TRIM14, GOLGB1, RNF8, CFL1, EDEM1, KLC2, KIF15, ABCG4, QPCTL, CDK5RAP2, MRPL20,
MCAT, MYL10, MED27, AFTPH, SNRNP25, CD33, HIKESHI, CACNA1B, LOC79999, SYNJ1, ALS2CL, PDE8A, STAT2, DNASE1L1, UBE2NL, UCP2, ZNF282, RPS3, ELAVL2, MIOS, ARGLU1, NIF3L1, MTMR14, RUSF1, ITGA10,
EPO, ALKBH1, MAB21L4, POFUT2, MBTPS2, THADA, MUC1, NIPSNAP1, HDAC4, TIMCC, RRP7A, USP33, LAMB3, SMPDL3A, GEMIN2, ACTR1A, FUZ, BIRC5, P4HA2, BSN, HAND1, KLHL36, HGC6.3, MED8, DPEP3,
VLDLR, FLNB, IQCC, RPL35, PPIEL, HAUS5, CCDC85C, CLPX, BORA, SMARCAL1, MFSD12, EDC4, LUC7L, TSN, COX6B1, CHAD, CFAP74, MIA, MKI67, ELF1, ADRB2, XPO4, TOP6BL, U2SURP, TEDAR,
ECE1, HR, ANKRD26, DYNC1LI1, COPZ1, HAAO, BCL2L14, AAR2, RPSA, SMARCD1, RANBP6, CNOT8, SH3GL1, KIF18B, MTIF2, LHX1, GNB1L, DLGAP2, STUB1, TSSC4, PRR5L, KIF14, CDHR1, RPN1, PTMA,
GNG4, POFUT1, FBXW4P1, ATP5MC1, CCR6, CUL3, LRAT, LRFN3, VASH2, SERPINB7, TIMELESS, CSF1R, PSEN2, APEX2, CLINT1, CBLL1, PSMG2, ARL8B, RPS29, PNPLA6, EEF1G, ASF1B, DHRS11, GCFC2, IGBP1,
KCNJ6, LSM3, LIMK1, CRY2, IGH, ACOT9, GMIP, SEPTIN6, ARHGEF2, SLCO2B1, DDB2, LRCH4, CARS1, APBA1, ADCK2, SOX4, VGF, ITGB5, ANAPC1, HOXB3, RPS6KB1, DCUN1D2, PRPF38B, COQ2, DIAPH2-AS1,
RNF38, LOC100127972, SLC4A1AP, ABHD10, ARL3, TOLLIP, REV1, TOM1, MATN1, SLC9A5, PART1, NAA80, SRSF3, RALGAPB, CIITA, HCG26, MFAP3, KCNQ4, SLC6A15, PPIA, ARAP3, ARID4B, SRRT, ATAD5, ITPA

Gene set: LPAR3 knockdown 96h A549
